Gene set: CPC004 HCC515 6H-carbamazepine-10.0
Species: Homo sapiens
Database: Enrichr library LINCS L1000 Chem Pert
Set type: genes differentially expressed after treatment with a drug or compound
Resource: https://clue.io/

Up-regulated or higher (69):
- PKLR (pyruvate kinase L/R)
- FAH (fumarylacetoacetate hydrolase)
- ST8SIA2 (ST8 alpha-N-acetyl-neuraminide alpha-2,8-sialyltransferase 2)
- AMDHD2 (amidohydrolase domain containing 2)
- CCDC59 (coiled-coil domain containing 59)
- FRZB (frizzled related protein)
- CYTH1 (cytohesin 1)
- COL4A3 (collagen type IV alpha 3 chain)
- APOBEC3A (apolipoprotein B mRNA editing enzyme catalytic subunit 3A)
- PRCP (prolylcarboxypeptidase)
- NCR1 (natural cytotoxicity triggering receptor 1)
- FBXO21 (F-box protein 21)
- SMYD3 (SET and MYND domain containing 3)
- APBA1 (amyloid beta precursor protein binding family A member 1)
- RPA1 (replication protein A1)
- ITGA5 (integrin subunit alpha 5)
- LOX (lysyl oxidase)
- ADAP1 (ArfGAP with dual PH domains 1)
- TBC1D1 (TBC1 domain family member 1)
- ZWINT (ZW10 interacting kinetochore protein)
- ADGRG1 (adhesion G protein-coupled receptor G1)
- EFCAB14 (EF-hand calcium binding domain 14)
- CYP1A2 (cytochrome P450 family 1 subfamily A member 2)
- TANC2 (tetratricopeptide repeat, ankyrin repeat and coiled-coil containing 2)
- ANKRD26 (ankyrin repeat domain 26)
- ADRA2B (adrenoceptor alpha 2B)
- BTBD2 (BTB domain containing 2)
- ERG (ETS transcription factor ERG)
- FOSL1 (FOS like 1, AP-1 transcription factor subunit)
- KIAA0509
- RELB (RELB proto-oncogene, NF-kB subunit)
- PNLIPRP2 (pancreatic lipase related protein 2 (gene/pseudogene))
- REEP4 (receptor accessory protein 4)
- CYP51A1 (cytochrome P450 family 51 subfamily A member 1)
- CACNG5 (calcium voltage-gated channel auxiliary subunit gamma 5)
- HS3ST3A1 (heparan sulfate-glucosamine 3-sulfotransferase 3A1)
- PPP6R1 (protein phosphatase 6 regulatory subunit 1)
- EDA (ectodysplasin A)
- PLPBP (pyridoxal phosphate binding protein)
- C11orf71 (chromosome 11 open reading frame 71)
- ADCY9 (adenylate cyclase 9)
- ACO2 (aconitase 2)
- PCM1 (pericentriolar material 1)
- CCNB2 (cyclin B2)
- CACNG4 (calcium voltage-gated channel auxiliary subunit gamma 4)
- TRIM13 (tripartite motif containing 13)
- COL19A1 (collagen type XIX alpha 1 chain)
- ADH5 (alcohol dehydrogenase 5 (class III), chi polypeptide)
- ARFIP1 (ARF interacting protein 1)
- COPZ2 (coat protein complex I subunit zeta 2)
- ABHD2 (abhydrolase domain containing 2, acylglycerol lipase)
- APOBEC3B (apolipoprotein B mRNA editing enzyme catalytic subunit 3B)
- ARHGAP15 (Rho GTPase activating protein 15)
- LAP3 (leucine aminopeptidase 3)
- SOX11 (SRY-box transcription factor 11)
- SMNDC1 (survival motor neuron domain containing 1)
- INF2 (inverted formin 2)
- EYA2 (EYA transcriptional coactivator and phosphatase 2)
- PPP2R5D (protein phosphatase 2 regulatory subunit B'delta)
- RREB1 (ras responsive element binding protein 1)
- NPHP4 (nephrocystin 4)
- TALDO1 (transaldolase 1)
- AURKA (aurora kinase A)
- LGI1 (leucine rich glioma inactivated 1)
- KIAA0513 (KIAA0513)
- NPEPL1 (aminopeptidase like 1)
- EPS15 (epidermal growth factor receptor pathway substrate 15)
- CIB2 (calcium and integrin binding family member 2)
- ARID5B (AT-rich interaction domain 5B)

Down-regulated or lower (50):
- CCDC22 (CCC complex scaffolding subunit CCDC22)
- CXCL13 (C-X-C motif chemokine ligand 13)
- DNAJC2 (DnaJ heat shock protein family (Hsp40) member C2)
- ACYP2 (acylphosphatase 2)
- SH3BP5 (SH3 domain binding protein 5)
- BMP7 (bone morphogenetic protein 7)
- HELLS (helicase, lymphoid specific)
- GYG2 (glycogenin 2)
- FMO2 (flavin containing dimethylaniline monoxygenase 2)
- OXSM (3-oxoacyl-ACP synthase, mitochondrial)
- XBP1 (X-box binding protein 1)
- NUP188 (nucleoporin 188)
- CDADC1 (cytidine and dCMP deaminase domain containing 1)
- ANAPC5 (anaphase promoting complex subunit 5)
- CREM (cAMP responsive element modulator)
- HCG4B (HLA complex group 4B)
- HELZ (helicase with zinc finger)
- MAPKAPK2 (MAPK activated protein kinase 2)
- INAVA (innate immunity activator)
- FZD1 (frizzled class receptor 1)
- CEACAM1 (CEA cell adhesion molecule 1)
- GNAS (GNAS complex locus)
- KPNA6 (karyopherin subunit alpha 6)
- BAG4 (BAG cochaperone 4)
- GPRASP3 (G protein-coupled receptor associated sorting protein family member 3)
- DCAF8 (DDB1 and CUL4 associated factor 8)
- CDH17 (cadherin 17)
- DHRS9 (dehydrogenase/reductase 9)
- EN2 (engrailed homeobox 2)
- EHD3 (EH domain containing 3)
- DRAM1 (DNA damage regulated autophagy modulator 1)
- RECK (reversion inducing cysteine rich protein with kazal motifs)
- ERAP1 (endoplasmic reticulum aminopeptidase 1)
- AGPAT1 (1-acylglycerol-3-phosphate O-acyltransferase 1)
- FDFT1 (farnesyl-diphosphate farnesyltransferase 1)
- NFATC3 (nuclear factor of activated T cells 3)
- GRN (granulin precursor)
- ARL3 (ARF like GTPase 3)
- ALX3 (ALX homeobox 3)
- NTRK2 (neurotrophic receptor tyrosine kinase 2)
- TFDP1 (transcription factor Dp-1)
- FAM149B1 (family with sequence similarity 149 member B1)
- TFAP2A (transcription factor AP-2 alpha)
- LAMTOR5 (late endosomal/lysosomal adaptor, MAPK and MTOR activator 5)
- NUS1P3 (NUS1 pseudogene 3)
- C8A (complement C8 alpha chain)
- GRM8 (glutamate metabotropic receptor 8)
- AMACR (alpha-methylacyl-CoA racemase)
- SMC1A (structural maintenance of chromosomes 1A)
- CARMIL1 (capping protein regulator and myosin 1 linker 1)
